Organism: Homo sapiens
Source: Harmonizome dataset NIBR DRUG-seq U2OS MoA Box Gene Expression Profiles
Set type: drug perturbation
Association: gene-drug perturbation associations by differential expression of gene following drug perturbation
Measurement: gene expression by RNA-seq

Increased expression (44):
S100A6, MYL6B, NT5DC2, KRT81, S100A11, HSPA1A, SDF2L1, RNPS1, RACK1, PDLIM4, KRT18, WDR54, UPP1, TMEM147, NDUFAF8, RHOB, PGP, ARF6, EIF4EBP1, MRPS7, CCL2, GPC1, S100A10, PYCR1, GRHPR,
STMN4, TPM4, ATP5IF1, CNN2, LAYN, CSF2, MBOAT7, LINC02762, YBX1, LTB, EBNA1BP2, PSMA7, ASIC1, ATOX1, SIPA1L1, PSORS1C1, L1CAM, ACTR1B, MTCH1

Decreased expression (137):
- DHRS2 (dehydrogenase/reductase 2)
- CLU (clusterin)
- FTL (ferritin light chain)
- UBB (ubiquitin B)
- MFAP2 (microfibril associated protein 2)
- CLPTM1L (CLPTM1 like)
- ID1 (inhibitor of DNA binding 1)
- RRM2 (ribonucleotide reductase regulatory subunit M2)
- MXD4 (MAX dimerization protein 4)
- MDK (midkine)
- PDXK (pyridoxal kinase)
- ID3 (inhibitor of DNA binding 3)
- CGB8 (chorionic gonadotropin subunit beta 8)
- RPS9 (ribosomal protein S9)
- COL1A1 (collagen type I alpha 1 chain)
- RPL13A (ribosomal protein L13a)
- VPS51 (VPS51 subunit of GARP complex)
- HSD17B4 (hydroxysteroid 17-beta dehydrogenase 4)
- SYNPO (synaptopodin)
- JPT1 (Jupiter microtubule associated homolog 1)
- RPL28 (ribosomal protein L28)
- CENPM (centromere protein M)
- NNMT (nicotinamide N-methyltransferase)
- MAF1 (MAF1 negative regulator of RNA polymerase III)
- CALR (calreticulin)
- TNFRSF12A (TNF receptor superfamily member 12A)
- RPS18 (ribosomal protein S18)
- SQSTM1 (sequestosome 1)
- PRPF8 (pre-mRNA processing factor 8)
- PNPLA2 (patatin like domain 2, triacylglycerol lipase)
- PLK1 (polo like kinase 1)
- UBC (ubiquitin C)
- RPS19 (ribosomal protein S19)
- RASA4B (RAS p21 protein activator 4B)
- DNAJB2 (DnaJ heat shock protein family (Hsp40) member B2)
- PHPT1 (phosphohistidine phosphatase 1)
- FSTL3 (follistatin like 3)
- CAVIN1 (caveolae associated protein 1)
- HNRNPD (heterogeneous nuclear ribonucleoprotein D)
- CLDN4 (claudin 4)
- RPL18A (ribosomal protein L18a)
- MCM7 (minichromosome maintenance complex component 7)
- PTRHD1 (peptidyl-tRNA hydrolase domain containing 1)
- TMED1 (transmembrane p24 trafficking protein 1)
- MAGED2 (MAGE family member D2)
- RPS27 (ribosomal protein S27)
- PMF1-BGLAP (PMF1-BGLAP readthrough)
- CXXC5 (CXXC finger protein 5)
- RPL22L1 (ribosomal protein L22 like 1)
- PMEPA1 (prostate transmembrane protein, androgen induced 1)
- RANGAP1 (Ran GTPase activating protein 1)
- EEF1A2 (eukaryotic translation elongation factor 1 alpha 2)
- MICALL2 (MICAL like 2)
- SPAG7 (sperm associated antigen 7)
- RXRB (retinoid X receptor beta)
- C12orf57 (chromosome 12 open reading frame 57)
- DDAH2 (DDAH family member 2, ADMA-independent)
- AURKAIP1 (aurora kinase A interacting protein 1)
- NAA38 (N-alpha-acetyltransferase 38, NatC auxiliary subunit)
- PLEKHO1 (pleckstrin homology domain containing O1)
- GADD45B (growth arrest and DNA damage inducible beta)
- SSC4D (scavenger receptor cysteine rich family member with 4 domains)
- PTBP1 (polypyrimidine tract binding protein 1)
- PSMB6 (proteasome 20S subunit beta 6)
- URGCP-MRPS24 (URGCP-MRPS24 readthrough)
- TPM2 (tropomyosin 2)
- GSTP1 (glutathione S-transferase pi 1)
- TRIM28 (tripartite motif containing 28)
- CCDC167 (coiled-coil domain containing 167)
- CHD4 (chromodomain helicase DNA binding protein 4)
- UBALD2 (UBA like domain containing 2)
- STMN1 (stathmin 1)
- MXD3 (MAX dimerization protein 3)
- SPTBN1 (spectrin beta, non-erythrocytic 1)
- RPS11 (ribosomal protein S11)
- TOM1 (target of myb1 membrane trafficking protein)
- PANX2 (pannexin 2)
- GRN (granulin precursor)
- TAGLN2 (transgelin 2)
- HOMER3 (homer scaffold protein 3)
- PCBP2 (poly(rC) binding protein 2)
- BCL7C (BAF chromatin remodeling complex subunit BCL7C)
- TGFBI (transforming growth factor beta induced)
- UBE2C (ubiquitin conjugating enzyme E2 C)
- NR1D1 (nuclear receptor subfamily 1 group D member 1)
- C19orf81 (chromosome 19 open reading frame 81)
- SMARCB1 (SWI/SNF related BAF chromatin remodeling complex subunit B1)
- NPLOC4 (NPL4 homolog, ubiquitin recognition factor)
- KAT5 (lysine acetyltransferase 5)
- RPL18 (ribosomal protein L18)
- CARHSP1 (calcium regulated heat stable protein 1)
- PTMS (parathymosin)
- RAB26 (RAB26, member RAS oncogene family)
- TMEM132A (transmembrane protein 132A)
- GABARAP (GABA type A receptor-associated protein)
- CGB3 (chorionic gonadotropin subunit beta 3)
- CDCA3 (cell division cycle associated 3)
- TK1 (thymidine kinase 1)
- MRPL54 (mitochondrial ribosomal protein L54)
- ARID5A (AT-rich interaction domain 5A)
- GALNT17 (polypeptide N-acetylgalactosaminyltransferase 17)
- HIGD2A (HIG1 hypoxia inducible domain family member 2A)
- YPEL5 (yippee like 5)
- PSMD3 (proteasome 26S subunit, non-ATPase 3)
- CCDC80 (coiled-coil domain containing 80)
- TAX1BP3 (Tax1 binding protein 3)
- PIK3IP1 (phosphoinositide-3-kinase interacting protein 1)
- NDUFA3 (NADH:ubiquinone oxidoreductase subunit A3)
- ABHD14A-ACY1 (ABHD14A-ACY1 readthrough)
- ANAPC11 (anaphase promoting complex subunit 11)
- SERTAD1 (SERTA domain containing 1)
- LFNG (LFNG O-fucosylpeptide 3-beta-N-acetylglucosaminyltransferase)
- COX5B (cytochrome c oxidase subunit 5B)
- SPSB2 (splA/ryanodine receptor domain and SOCS box containing 2)
- GABARAPL1 (GABA type A receptor associated protein like 1)
- ALKBH7 (alkB homolog 7, RNA demethylase)
- COX8A (cytochrome c oxidase subunit 8A)
- PLIN3 (perilipin 3)
- GPX4 (glutathione peroxidase 4)
- NDUFA2 (NADH:ubiquinone oxidoreductase subunit A2)
- SMAD6 (SMAD family member 6)
- ZNF740 (zinc finger protein 740)
- FUS (FUS DNA/RNA binding protein)
- RBM48 (RNA binding motif protein 48)
- CSDC2 (cold shock domain containing C2)
- SLC25A11 (solute carrier family 25 member 11)
- RNASEH2C (ribonuclease H2 subunit C)
- BAG6 (BAG cochaperone 6)
- RPL15 (ribosomal protein L15)
- PPP1CA (protein phosphatase 1 catalytic subunit alpha)
- RNF5 (ring finger protein 5)
- CADM4 (cell adhesion molecule 4)
- FDFT1 (farnesyl-diphosphate farnesyltransferase 1)
- NDUFA13 (NADH:ubiquinone oxidoreductase subunit A13)
- MT2A (metallothionein 2A)
- COPE (coat protein complex I subunit epsilon)
- FOLR2 (folate receptor beta)

Gene list: BC-10-SB73_1uM
Dose=1uM, 3-((4-(1-Isopropyl-1H-pyrrolo[2,3-c]pyridin-3-yl)pyrimidin-2-yl)amino)-4-methylbenzamide, NFkappaB-inducing kinase (NIK;MAP3K14) Inhibitors targeting MAP3K14 (Novartis, 45279469)
Link: https://pubchem.ncbi.nlm.nih.gov/compound/45279469
